# BRD-A19500257_geldanamycin_HS578T_3_h_0.12_um

Organism: Homo sapiens
Source: Harmonizome dataset LINCS L1000 CMAP Signatures of Differentially Expressed Genes for Small Molecules
Set type: small molecule perturbation
Association: gene-small molecule associations by differential expression of gene following small molecule perturbation
Measurement: gene expression by L1000 assay

Increased expression (73):
AKR1C1, SERPINA1, PIK3R1, HMOX1, COL2A1, MXRA7, HSPA8, GUSBP11, DKK1, ADM, ATF3, SLC5A3, AKR1C2, 1060P11.3, IER5, HSPD1, NELL2, HSPA6, DNAJB4, TOX, LAPTM4B, IGKC, PCK1, SFN, DDX3Y,
BEX3, ALDH1A1, CAST, CXCL5, KRT15, PAN2, HSP90AB1, TFPI2, TMEM47, HSPH1, TSPAN13, TSPAN8, CD8A, AKR1B10, MATN2, DNAJB1, DEFB1, FLRT3, DNAJA1, RASGRP1, TUBB2A, PLS3, BAG3, DNAJB2, CORO1A,
PDZK1, TSPYL5, DENND2D, NEDD9, JCHAIN, IGL, MTSS1, KRT5, GZMA, COL1A2, HNRNPH1, ADD3, HSPA1A, RGS2, IFITM1, MAOB, TPBG, PVRIG, TRBC1, CASP7, FGFR3, GZMK, TACSTD2

Decreased expression (39):
- ADRB2 (adrenoceptor beta 2)
- AREG (amphiregulin)
- BHLHE41 (basic helix-loop-helix family member e41)
- CALML5 (calmodulin like 5)
- CD36 (CD36 molecule (CD36 blood group))
- COL11A1 (collagen type XI alpha 1 chain)
- CYBA (cytochrome b-245 alpha chain)
- CYP1B1 (cytochrome P450 family 1 subfamily B member 1)
- DEPTOR (DEP domain containing MTOR interacting protein)
- FABP4 (fatty acid binding protein 4)
- FAS (Fas cell surface death receptor)
- GALNT7 (polypeptide N-acetylgalactosaminyltransferase 7)
- GPX1 (glutathione peroxidase 1)
- HES1 (hes family bHLH transcription factor 1)
- HHEX (hematopoietically expressed homeobox)
- IER3 (immediate early response 3)
- JAG1 (jagged canonical Notch ligand 1)
- KIF5C (kinesin family member 5C)
- KYNU (kynureninase)
- LTF (lactotransferrin)
- MAP7 (microtubule associated protein 7)
- NR2F2 (nuclear receptor subfamily 2 group F member 2)
- PRR15L (proline rich 15 like)
- S100P (S100 calcium binding protein P)
- SCG5 (secretogranin V)
- SCGB1D2 (secretoglobin family 1D member 2)
- SFRP4 (secreted frizzled related protein 4)
- SNAP25 (synaptosome associated protein 25)
- SNX10 (sorting nexin 10)
- SRPX (sushi repeat containing protein X-linked)
- STAT3 (signal transducer and activator of transcription 3)
- SYBU (syntabulin)
- TBC1D9 (TBC1 domain family member 9)
- TFF3 (trefoil factor 3)
- TIPARP (TCDD inducible poly(ADP-ribose) polymerase)
- TMEM158 (transmembrane protein 158)
- TOX3 (TOX high mobility group box family member 3)
- TRAPPC3 (trafficking protein particle complex subunit 3)
- WASHC4 (WASH complex subunit 4)
